Organism: Homo sapiens
Source: Enrichr library LINCS L1000 Chem Pert
Set type: genes differentially expressed after treatment with a drug or compound
Resource: https://clue.io/

Up-regulated or higher (141):
- ABCE1 (ATP binding cassette subfamily E member 1)
- ACOX1 (acyl-CoA oxidase 1)
- ADCYAP1 (adenylate cyclase activating polypeptide 1)
- AKAP13 (A-kinase anchoring protein 13)
- AKAP9 (A-kinase anchoring protein 9)
- ALDH9A1 (aldehyde dehydrogenase 9 family member A1)
- ALDOA (aldolase, fructose-bisphosphate A)
- ALOX5AP (arachidonate 5-lipoxygenase activating protein)
- ANAPC5 (anaphase promoting complex subunit 5)
- ANKRA2 (ankyrin repeat family A member 2)
- ANKRD12 (ankyrin repeat domain 12)
- AP2S1 (adaptor related protein complex 2 subunit sigma 1)
- APEH (acylaminoacyl-peptide hydrolase)
- APMAP (adipocyte plasma membrane associated protein)
- APOE (apolipoprotein E)
- ARHGAP19 (Rho GTPase activating protein 19)
- ARHGAP22 (Rho GTPase activating protein 22)
- ARHGDIA (Rho GDP dissociation inhibitor alpha)
- ARHGEF18 (Rho/Rac guanine nucleotide exchange factor 18)
- ARSD (arylsulfatase D)
- ASGR1 (asialoglycoprotein receptor 1)
- ASTN2 (astrotactin 2)
- ATN1 (atrophin 1)
- ATP2B1 (ATPase plasma membrane Ca2+ transporting 1)
- ATP6V0A1 (ATPase H+ transporting V0 subunit a1)
- ATXN2L (ataxin 2 like)
- B4GALNT1 (beta-1,4-N-acetyl-galactosaminyltransferase 1)
- BEX4 (brain expressed X-linked 4)
- BRD3OS (BRD3 opposite strand)
- BTBD2 (BTB domain containing 2)
- CA3 (carbonic anhydrase 3)
- CACNG4 (calcium voltage-gated channel auxiliary subunit gamma 4)
- CACNG5 (calcium voltage-gated channel auxiliary subunit gamma 5)
- CALHM2 (calcium homeostasis modulator family member 2)
- CASKIN2 (CASK interacting protein 2)
- CAV2 (caveolin 2)
- CAV3 (caveolin 3)
- CBLL1 (Cbl proto-oncogene like 1)
- CCND2 (cyclin D2)
- CD81 (CD81 molecule)
- CDC14B (cell division cycle 14B)
- CDK13 (cyclin dependent kinase 13)
- CHML (CHM like Rab escort protein)
- CHRD (chordin)
- CLEC1B (C-type lectin domain family 1 member B)
- CLN3 (CLN3 lysosomal/endosomal transmembrane protein, battenin)
- CNOT7 (CCR4-NOT transcription complex subunit 7)
- COCH (cochlin)
- COPS7B (COP9 signalosome subunit 7B)
- COPS8 (COP9 signalosome subunit 8)
- COPZ1 (coat protein complex I subunit zeta 1)
- COPZ2 (coat protein complex I subunit zeta 2)
- CTRB2 (chymotrypsinogen B2)
- CYBB (cytochrome b-245 beta chain)
- DDX28 (DEAD-box helicase 28)
- DDX31 (DEAD-box helicase 31)
- DICER1 (dicer 1, ribonuclease III)
- DLEC1 (DLEC1 cilia and flagella associated protein)
- DNASE1L2 (deoxyribonuclease 1 like 2)
- DPT (dermatopontin)
- DTL (denticleless E3 ubiquitin protein ligase adapter)
- DTNA (dystrobrevin alpha)
- EI24 (EI24 autophagy associated transmembrane protein)
- ENPP1 (ectonucleotide pyrophosphatase/phosphodiesterase 1)
- EP300 (EP300 lysine acetyltransferase)
- FKBP1A (FKBP prolyl isomerase 1A)
- GABBR2 (gamma-aminobutyric acid type B receptor subunit 2)
- GJB3 (gap junction protein beta 3)
- GRIN1 (glutamate ionotropic receptor NMDA type subunit 1)
- GSTM1 (glutathione S-transferase mu 1)
- GYS1 (glycogen synthase 1)
- H2BC8 (H2B clustered histone 8)
- HACL2 (2-hydroxyacyl-CoA lyase 2)
- HAVCR1 (hepatitis A virus cellular receptor 1)
- HOMER2 (homer scaffold protein 2)
- HUNK (hormonally up-regulated Neu-associated kinase)
- HUS1 (HUS1 checkpoint clamp component)
- ID4 (inhibitor of DNA binding 4)
- IGHA1 (immunoglobulin heavy constant alpha 1)
- IL6ST (interleukin 6 cytokine family signal transducer)
- ING2 (inhibitor of growth family member 2)
- INHBE (inhibin subunit beta E)
- ITCH (itchy E3 ubiquitin protein ligase)
- ITGA2B (integrin subunit alpha 2b)
- JMJD7 (jumonji domain containing 7)
- KCNA3 (potassium voltage-gated channel subfamily A member 3)
- KCND3 (potassium voltage-gated channel subfamily D member 3)
- KCNJ12 (potassium inwardly rectifying channel subfamily J member 12)
- KCNJ16 (potassium inwardly rectifying channel subfamily J member 16)
- KDM3A (lysine demethylase 3A)
- KDM4A (lysine demethylase 4A)
- KRT16 (keratin 16)
- LIN7A (lin-7 cell polarity scaffold A)
- LMO4 (LIM domain only 4)
- LOC145678
- LPGAT1 (lysophosphatidylglycerol acyltransferase 1)
- MARS1 (methionyl-tRNA synthetase 1)
- MTCL1 (microtubule crosslinking factor 1)
- NQO2 (N-ribosyldihydronicotinamide:quinone dehydrogenase 2)
- NR3C1 (nuclear receptor subfamily 3 group C member 1)
- NR4A2 (nuclear receptor subfamily 4 group A member 2)
- NRP2 (neuropilin 2)
- NRXN2 (neurexin 2)
- ODAD2 (outer dynein arm docking complex subunit 2)
- OGT (O-linked N-acetylglucosamine (GlcNAc) transferase)
- OR10J1 (olfactory receptor family 10 subfamily J member 1)
- PAGR1 (PAXIP1 associated glutamate rich protein 1)
- PATJ (PATJ crumbs cell polarity complex component)
- PLSCR2 (phospholipid scramblase 2)
- PLXDC1 (plexin domain containing 1)
- PLXNB2 (plexin B2)
- POU3F2 (POU class 3 homeobox 2)
- PPFIBP2 (PPFIB scaffold protein 2)
- PPIA (peptidylprolyl isomerase A)
- PRDM2 (PR/SET domain 2)
- PSORS1C2 (psoriasis susceptibility 1 candidate 2)
- PTMA (prothymosin alpha)
- PTPRJ (protein tyrosine phosphatase receptor type J)
- RBCK1 (RANBP2-type and C3HC4-type zinc finger containing 1)
- SHTN1 (shootin 1)
- SLC29A1 (solute carrier family 29 member 1 (Augustine blood group))
- SOS2 (SOS Ras/Rho guanine nucleotide exchange factor 2)
- SSTR3 (somatostatin receptor 3)
- SYNRG (synergin gamma)
- TAF4 (TATA-box binding protein associated factor 4)
- TAPBPL (TAP binding protein like)
- TBC1D1 (TBC1 domain family member 1)
- TDRD3 (tudor domain containing 3)
- TG (thyroglobulin)
- TGM2 (transglutaminase 2)
- TRIM13 (tripartite motif containing 13)
- TUBB6 (tubulin beta 6 class V)
- WFDC8 (WAP four-disulfide core domain 8)
- ZNF814 (zinc finger protein 814)
- ZNF816 (zinc finger protein 816)
- ZNF821 (zinc finger protein 821)
- ZNF83 (zinc finger protein 83)
- ZWILCH (zwilch kinetochore protein)
- ZWINT (ZW10 interacting kinetochore protein)
- ZXDB (zinc finger X-linked duplicated B)
- ZXDC (ZXD family zinc finger C)

Down-regulated or lower (91):
FGA COBLL1 ACTB GATA3 SMNDC1 DDR1 S100A6 CAPN1 GHRHR ATP6V1D CSNK1E FERMT2 BRCA2 C2 IDS AQP1 EFCAB14 ALAD CD68 COL9A2 COG7 RAB27A ASGR2 NRAS NUP62
CHEK2 COIL CSF1 CLN8 TARBP1 HFE ARL6IP4 TBP EHBP1 SMARCC1 SCARB1 DLG1 EGR1 EDNRB CENPC ATP5MJ ADK APBB2 AMZ2 ATP11B QTGAL BAD EVL AOPEP CPSF6
LOC100499177 XBP1 GRIN1 CENPE DNM1 FPR3 NELFB YJU2 PSMA7 FDFT1 KCNH4 TSR3 COL1A1 EML3 RBMS1 WASHC5 GPER1 CROCCP2 PYGL ASB9 ADH1C BCAT1 HTR3A PLPP1 ADCY2
APOC4 BLMH BDH1 ACVR1 CTNNA1 STAT5B TOR4A RLBP1 KAT6A SCP2 HMGB3P1 ITGB5 CADM1 VAT1 RFC5 NGRN

Set: CPC006 PL21 6H-importazole-60.0
